BRD-K36021765
Homo sapiens, Harmonizome dataset LINCS L1000 CMAP Chemical Perturbation Consensus Signatures

Set type: small molecule perturbation
Association: gene-small molecule associations by differential expression of gene following small molecule perturbation
Measurement: gene expression by L1000 assay

Increased expression (45):
- AMOT (angiomotin)
- CLCA2 (chloride channel accessory 2)
- PRUNE2 (prune homolog 2 with BCH domain)
- TRIM48 (tripartite motif containing 48)
- OR7E14P (olfactory receptor family 7 subfamily E member 14 pseudogene)
- IFT140 (intraflagellar transport 140)
- SCAPER (S-phase cyclin A associated protein in the ER)
- CROT (carnitine O-octanoyltransferase)
- DOP1A (DOP1 leucine zipper like protein A)
- HSPA4L (heat shock protein family A (Hsp70) member 4 like)
- FRK (fyn related Src family tyrosine kinase)
- DHX40 (DEAH-box helicase 40)
- LZTS1 (leucine zipper tumor suppressor 1)
- SLC2A6 (solute carrier family 2 member 6)
- ITGB1 (integrin subunit beta 1)
- TDRD7 (tudor domain containing 7)
- COL4A6 (collagen type IV alpha 6 chain)
- POF1B (POF1B actin binding protein)
- MYEF2 (myelin expression factor 2)
- PTGDR (prostaglandin D2 receptor)
- FBXO4 (F-box protein 4)
- PTPRG (protein tyrosine phosphatase receptor type G)
- CADPS (calcium dependent secretion activator)
- EML1 (EMAP like 1)
- TNFSF4 (TNF superfamily member 4)
- SLC27A3 (solute carrier family 27 member 3)
- ABI3BP (ABI family member 3 binding protein)
- NOX3 (NADPH oxidase 3)
- DENND4C (DENN domain containing 4C)
- C11orf71 (chromosome 11 open reading frame 71)
- POLR1HASP (POLR1H antisense, pseudogene)
- SDF4 (stromal cell derived factor 4)
- HMGXB3 (HMG-box containing 3)
- IGHMBP2 (immunoglobulin mu DNA binding protein 2)
- NUP205 (nucleoporin 205)
- RNF2 (ring finger protein 2)
- ZNF492 (zinc finger protein 492)
- SPOCK3 (SPARC (osteonectin), cwcv and kazal like domains proteoglycan 3)
- EPPIN (epididymal peptidase inhibitor)
- DENND2A (DENN domain containing 2A)
- TCTA (T cell leukemia translocation altered)
- NTAN1 (N-terminal asparagine amidase)
- AGAP1 (ArfGAP with GTPase domain, ankyrin repeat and PH domain 1)
- ADA (adenosine deaminase)
- OPHN1 (oligophrenin 1)

Decreased expression (60):
RBM34, GCHFR, SHBG, ACAT2, CHRM4, KLF15, SUZ12, LINC00574, OPRL1, FGF22, FZD8, FSTL4, PLA2G7, KCNA2, FKBP10, FCN3, SPDEF, TAPT1, ST8SIA5, THRB, CLEC1B, RASGRF1, FSD1, GPR45, ZCCHC24,
PLSCR3, TEX13B, MELTF, EDA2R, ABCB11, SYNGR3, CTSZ, TNFRSF4, WDR7, CFDP1, GRIN1, ASIC4, RPL17, RCVRN, SARDH, ADRA2A, PACC1, EMX1, IL21R, PZP, NUDCD3, OR10C1, GP9, CHRND, SLC5A2,
S100G, PAICS, GP1BA, CETP, BTBD1, LMX1B, ENO3, AQP5, CRB1, P4HA1
